Organism: Homo sapiens
Source: Harmonizome dataset Carcinogenome Chemical Perturbation Carcinogenicity Signatures
Set type: small molecule perturbation
Association: gene-small molecule perturbation associations by differential expression of gene following small molecule perturbation
Measurement: gene expression by L1000 assay

Increased expression (11):
SPAG4, CCL2, AGL, ADAM10, SLC1A4, CASP2, HBA1, MAP2K5, GFOD1, SSBP2, ZNF652

Decreased expression (18):
PCCB ALDOC CHMP4B LAP3 KIF20A KIF14 XPNPEP1 KDM3A CYCS ECH1 MSMO1 MVP TXNRD1 DUSP14 MTFR1 HMGCS1 GMPR2 TIPARP

Gene set: CRCGN015_MCF10A.WT.HP_24H:A17
shahrm perturbation at 24 h in MCF10A.WT.HP (Carcinogenome)
